Set: Carboplatin-14 mg/kg in Saline-Rat-Kidney-1d
Species: Rattus norvegicus
Database: Enrichr library DrugMatrix
Set type: genes differentially expressed in rat or human cells and tissues after a compound
Resource: https://ntp.niehs.nih.gov/drugmatrix/

Up-regulated or higher (344):
Aadat, Abcb10, Abhd17c, Abi1, Acaa1b, Acsf3, Acss2, Adamts1, Add3, Adipor2, Adss2, Adtrp, Agrn, Ak4, Akr7a3, Amfr, Anapc5, Aqp7, Atp1b3, Atp2b1, Atp6v0e2, Atp6v1a, Atp6v1c1, Bach1, Bcap31,
Bcas2, Bckdk, Bkgd, Bmal1, Bmpr2, Btg2, Bzw1, C13h1orf115, C7h8orf82, Calm3, Camk2n1, Casr, Cbx7, Ccdc80, Ccl6, Ccng1, Cd63, Cd74, Cdc42, Chchd3, Chd1l, Chpt1, Churc1, Ciao2b, Cisd1,
Clcnka, Clec4a3, Clic2, Clns1a, Clpx, Cmc1, Cnn3, Cnppd1, Col4a1, Col4a5, Col6a3, Comt, Cops2, Cops4, Cops9, Copz1, Cotl1, Cox18, Cox5a, Cox7b, Cp, Cpd, Cpt1a, Crat, Crb3,
Creg1, Creld2, Crocc, Cryab, Cryz, Ctsh, Cx3cl1, Cxcl12, Cxxc5, Dao, Dennd5a, Dgkg, Dlc1, Dram2, Dus1l, Dusp7, Dync1i2, Ece1, Eci3, Egf, Egln1, Ehd4, Ehhadh, Eif5, Epcam,
Ephx1, Etnk1, Fam111a, Fam98a, Fbh1, Fbln5, Fbp1, Fbxl14, Fbxw5, Fcgr3a, Fcgrt, Folr1, Fos, Fst, Furin, G6pc1, Gadd45a, Gatm, Gclc, Gclm, Get4, Gfm1, Glcci1, Glmp, Glod5,
Glul, Gpr21, Gpx3, Gsta2, Gsta3, Gstp1, Gstt3, H1f0, Hadh, Hao2, Haus4, Hbs1l, Herpud1, HIAT1, Hif1a, Hnmt, Hnrnpk, Hnrnpm, Hpcal1, Hspa5, Ibsp, Id3, Igfbp3, Immt, Ints14,
Ip6k1, Ipmk, Isyna1, Ivd, Jade1, Kank1, Kcna2, Kifc1, Klc1, Pnp, Lig1, Litaf, LOC690109, Lrpap1, Lrpprc, Ltbp4, Ltn1, Maf, Manba, Map3k12, Map4k3, Me1, Med20, Mfge8, Mgst1,
Mif, Mpc1, Mrfap1, Mrpl15, Mrpl9, Mrps31, Msl2, Mtarc2, Mxd4, Ndrg1, Ndufb5, Ndufs2, Nfe2l2, Nipsnap1, Nr2f6, Nrep, Nt5e, Nudt4, Nup155, Oplah, Osgin1, P4ha1, P4hb, Pacc1, Pacsin2,
Palm2akap2, Pan3, Park7, Pcbp1, Pcca, Pdia3, Pdpk1, Pecr, Pgam1, Pgk1, Picalm, Pklr, Plau, Plpp2, Pmm2, Pnrc1, Pofut2, Ppfibp1, Ppp1r1a, Prdx1, Prelid1, Prp2, Prps1, Psat1, Psmb7,
Psmd11, Psmd2, Psmd6, Ptpn11, Ptpn6, Ptprj, Pts, Pttg1ip, Puf60, Pxmp4, Pyroxd2, Rab11fip3, Rab29, Rab6a, Ranbp1, Ranbp9, Rassf5, Rbbp7, Rbpms2, Rcor1, Rdh14, Retreg1, Retsat, RGD1564906, Rheb,
Rpl10, Rpl23, Rps17, Rps20, Rps3a, Rps6, Rps8, Rpsa, RT1-Da, Sat2, Sdcbp, Sdhb, Sdhd, Secisbp2l, Septin4, Serp1, Sirt5, Slc13a2, Slc19a1, Slc22a1, Slc22a2, Slc25a10, Slc25a30, Slc27a2, Slc2a5,
Slc38a2, Slc39a8, Slc3a1, Slc4a4, Slc7a12, Slco1a8, Snn, Snw1, Sod1, Sostdc1, Sparc, Spp1, Spp2, Sppl2a, Sptbn1, Stat1, Stk38, Stmn1, Stmp1, Stt3b, Suclg1, Sult1c2a, Dst, Sumo3, Sypl1,
Tagln2, Tbc1d10a, Tceal9, Tcp1, Tgm2, Tgoln2, Thnsl2, Tm9sf1, Tmem14c, Tmem205, Tmem222, Tmlhe, Tmpo, Tnfsf12, Tpcn1, Trappc2, Trim35, Tsc22d1, Tspan3, Tubb4b, Txn1, Txnip, Tyrobp, Uap1l1, Ube2b,
Ubr7, UGT1A6, Umod, Unc50, Uqcrc2, Uqcrh, Uso1, Usp14, Vdr, Vegfa, Washc3, Wbp1l, Wdr1, Wdr13, Wls, Xpo7, Yrdc, Zeb1, Zfp36l1

Down-regulated or lower (256):
Acaa2, Acadl, Acadvl, Acsm2, Acta2, Acy1, Adprs, Agxt2, Ak3, Akr1a1, Akr1b1, Alad, Aldh6a1, Anp32a, Anpep, Anxa1, Ap2m1, Ap3m1, Apoo, Araf, Arl5a, Arpc1a, Arrb2, Atp5f1a, Atp5f1d,
Atp5mc2, Atp5mc3, Atp5mf, Atp5po, Atp6v0b, Baat, Banf1, Bckdhb, Bdh2, Bnip3l, Bola1, Bri3, Bsg, Btf3, C1h11orf58, Calb1, Calm2, Cbs, Cfl1, Chst10, Cisd3, Clk4, Cltrn, Cmpk1, Coa5,
Coprs, Cox7a2l, Crtap, Ctdsp1, Ctsl, Cubn, Cul3, Cuta, Cux1-ps1, Cxcl16, Cyb5a, Cycs, Cyp4f6, Dcxr, Ddx24, Ddx6, Decr1, Dnaja2, Dynll1, Echdc2, Eef2, Eif3g, Eif3h, Emc2, Emc3,
Enpep, Entpd4, Erlin1, Ethe1, Fahd2a, Fem1b, Fh, Fth1, Gadd45gip1, Galm, Galnt11, Gdi2, Ggh, Gpm6a, Grem1, Grhpr, Grn, Grpel1, Gstm1, Guk1, Haao, Hadhb, Hcfc1r1, Higd2a, Hmgb1,
Hnrnpa1, Hrg, Hspa8, Hspe1, Iah1, Ica1, Igfbp5, Inmt, Isg20l1, Itpa, Jtb, Kdelr1, Khk, Kiaa1191, Kmt2b, Krt7, Lamp1, Lamtor2, Larp4b, Ldb2, Ldha, Ldhal1, Ldhb, LOC100125365, LOC103690178,
LOC302085, Macrod1, Macroh2a1, Mat2b, Mdh2, Mgp, Minpp1, Mob4, Mpp1, Mpst, Mrpl16, Mrpl17, Mrpl28, Msrb1, Nat8f3, Naxd, Naxe, Ndufa10l1, Ndufa3, Ndufa5, Ndufb10, Ndufb8, Nes, Net1, Nfib,
Nit1, Nit2, Npc2, Pabir1, Pbld1, Pccb, Pck1, Pcsk7, Pdcd6, Perp, Pfdn1, Pfdn5, Pgap2, Phpt1, Pitpnb, Plac8, Plcg1, Pnpla2, Pole4, Popdc2, Prph, Psenen, Psma4, Psma5, Psmb3,
Psmc1, Psmc2, Psmc4, Psme1, PTHR1, Pxmp2, Rab17, Rab5if, Rac1, Rad23b, Rarres2, RGD1561181, RGD1563521, RGD1565157, Rhoa, Rhot1, Rida, Rnasek, Rnaset2, Rnf166, Rnf5, Rock2, Rpl12, Rpl29, Rpl32,
Rpl6, Rps10, Rps15, Rps19, Rtl8a, Rufy1, S100a1, S100a16, S100a4, Scnm1, Scoc, Selenop, Sephs2, Shmt2, Slc22a12, Slc22a18, Slc3a2, Smad5, Snrpb, Snx3, Snx5, Spats2, Src, Srrm2, St3gal5,
Stk10, Stx7, Sub1, Tagln, Taldo1, Tff3, Tmed7, Tmed9, Tmem126a, Tmem147, Tmem252, Tns1, Tpm2, Tram1, Trap1, Trappc1, Trappc6a, Tsen15, Tsen34, Ttc1, Urod, Use1, Usp5, Vdac2, Vdac3,
Vegfb, Vezf1, Vim, Wdfy1, Yipf1, Zfand6
